GSE209698 2 V 1 CALCITRIOL HUMAN
Homo sapiens, Enrichr library RummaGEO DrugPerturbations 2025

Study: GSE209698
Set type: genes differentially expressed after treatment with a drug or compound
Resource: https://rummageo.com/

Up-regulated or higher (759):
ABTB2, ABTB3, ACOT9, ACOX3, ACSL1, ACTN4, ACTR3C, ACVR1B, ACVRL1, ADA, ADAM28, ADAR, ADGRG2, ADI1, ADM, ADORA2A, ADPRS, AFF2, AIFM2, AIM2, AK2, AKR1B1, ALDH2, ALOX5, AMPD3,
ANKLE1, ANKRD1, ANKRD10, ANKRD33B, ANPEP, AP5B1, APBB3, APOBEC3A_B, APOL3, APOL6, APOO, ARFGAP3, ARID4B, ARID5A, ARID5B, ARL4D, ARL5B, ASAP2, ASPHD2, ATP2C1, ATXN7, B4GALT1, BACC1, BATF2, BAZ2A,
BBX, BCL2L11, BCL3, BCL6, BCL9L, BET1, BID, BIRC3, BMAL2, BNIP3, BRD2, BRMS1L, BTBD19, BTG1, BTG2, BTG3, BTN3A3, C17orf58, C1GALT1C1, C1orf122, C1QTNF1, C21orf91, C22orf42, C2CD4B, C3,
C3orf52, C5orf15, C5orf58, CA12, CALB2, CBLN3, CBR1, CBX6, CCL1, CCL18, CCL20, CCL23, CCL24, CCL3, CCL3L1, CCL4, CCL4L2, CCL5, CCM2, CCR7, CD226, CD274, CD300E, CD38, CD44,
CD48, CD53, CD58, CD69, CD70, CD80, CD82, CD86, CEBPB, CEBPD, CEMIP, CFAP161, CFAP58, CFAP96, CFB, CFLAR, CFP, CGAS, CH25H, CHAMP1, CHMP5, CHST2, CHST3, CIMAP1B, CISH,
CKAP4, CLCF1, CLEC4D, CLEC4E, CLEC5A, CLEC6A, CLMN, CMIP, CMPK2, CMTM6, CMTR1, CNBD1, CNIH4, COBL, COMP, COQ2, COXFA4L3, CP, CPM, CRABP1, CREB5, CREBRF, CRIP3, CRISPLD2, CSF2RB,
CSF3, CSRNP1, CSRNP2, CSTA, CTLA4, CXCL1, CXCL16, CXCL2, CXCL3, CXCL5, CXCL6, CXCL8, CYLD, CYP24A1, CYP27B1, CYREN, CYTIP, DAPP1, DAXX, DCP1A, DDX60, DDX60L, DENND1A, DENND5A, DHRS4,
DHX58, DNAJA1, DNAJB6, DNER, DOCK4, DPYSL2, DRAM1, DTX3L, DUSP5, DYNLT1, DYNLT4, EBI3, EDEM1, EDN1, EFEMP2, EFL1, EFNA5, EGLN3, EHBP1L1, EHD1, EIF2AK2, ELF4, ELL, ELOVL7, EML2,
ENPP2, ENTPD7, EPB41L3, EPOP, EPSTI1, ERN1, ERO1A, ERP44, EXOC3L4, F3, FAM124A, FAM135A, FAM162A, FAM194C, FAM20A, FAM76B, FANCL, FBXL19, FBXW10, FCAR, FGD3, FKBP5, FMNL3, FMR1, FNDC11,
FOSL2, FOXD1, FOXF1, FOXP4, FPR1, FPR2, FRAS1, FSTL1, FTH1, G0S2, GADD45B, GBP1, GBP4, GBP5, GCH1, GCNT4, GIMAP2, GK, GLIS3, GLT1D1, GLUL, GMPR, GNA15, GPBP1, GPR132,
GPR39, GPR84, GRAMD1A, GRAMD1B, GREM1, GRIN2D, GRINA, GRK5, GRPEL1, GSTM3, GTF2B, GTF2IRD2B, GTPBP1, GTPBP2, GTPBP4, GUCY1B1, GYPC, GYS1, H1-2, H2AC21, H2AC6, H2BC21, H2BC4, H3-3B, HBEGF,
HCAR2, HCK, HDX, HELZ2, HERC5, HERC6, HIF1A, HIVEP1, HIVEP2, HLA-E, HMGN4, HOPX, HPN, HRK, HS3ST3B1, HSD11B1, HSH2D, ICAM1, IDO1, IER3, IFI35, IFI44, IFI44L, IFI6, IFIH1,
IFIT1, IFIT2, IFIT3, IFIT5, IFNB1, IFNGR2, IGFBP4, IGFN1, IGLON5, IL10RA, IL12B, IL13RA1, IL15, IL15RA, IL1B, IL23A, IL2RA, IL36G, IL4I1, IL6, IL7, IL7R, INHBA, INSIG2, INTS6L,
IRAK2, IRAK3, IRF2, IRF7, IRF9, ISG15, ISG20, ITGA5, ITGB8, ITPRIP, JADE2, JAG1, JAK3, KANSL1L, KDM6B, KIAA1191, KIAA1958, KLHDC7B, KLHDC8B, KPNB1, KRR1, KRT23, KYNU, LAD1, LAG3,
LAIR1, LAMB1, LAMB3, LAMP3, LAP3, LCP2, LGALS8, LHFPL6, LILRA1, LILRB1, LILRB2, LILRB4, LIMD1, LMO4, LMTK2, LOC102724428, LONP1, LOX, LPAR1, LPO, LRCH4, LRP12, LRRC32, LY75-CD302, LYN,
LYRM4, LYSMD2, MAFK, MAP1LC3A, MAP3K7CL, MAP3K8, MAPK7, MARCHF9, MARCKS, MARCKSL1, MARCO, MASTL, MAX, MCL1, MCOLN2, MCTP2, MED25, MEIS3, MGAM, MIER1, MINK1, MIPEP, MKKS, MLLT6, MMP1,
MMP14, MMP7, MN1, MPZL1, MS4A7, MSANTD3, MT1E, MT1F, MT1G, MT1H, MT1M, MT1X, MT2A, MTHFD2, MUCL1, MX1, MX2, MXD1, MYBPH, MYD88, MYLIP, MYO1G, N4BP1, N4BP2L1, NAMPT,
NAV2, NBDY, NCCRP1, NCF1, NCF2, NDP, NDRG1, NDUFA2, NFE2L3, NFKB1, NFKB2, NFKBIA, NFKBIB, NFKBIZ, NIBAN1, NINJ1, NLRP3, NOD2, NPPC, NRIP1, NRSN2, NSUN3, NT5C3A, NTN1, NUB1,
NUDCD1, NXF1, OAS1, OAS2, OAS3, OASL, OGFR, OGFRL1, OLR1, OR10J1, OR9A4, ORAI2, ORM1, ORM2, OSR2, OTUD1, OTUD5, OTUD7A, OTUD7B, P4HA1, PANX1, PARP10, PARP14, PARP9, PCDH7,
PCDHA4, PDCD1LG2, PDE4A, PDE4B, PDE4DIP, PDGFRL, PDHX, PDIA3, PDPN, PFDN1, PFKFB3, PGAP1, PHACTR4, PHF11, PHGDH, PI3, PILRA, PIM2, PIM3, PIP5K1A, PLAGL2, PLAUR, PLD2, PLEKHG3, PLEKHM3,
PLEKHN1, PLGRKT, PLK3, PLOD2, PLPPR3, PLSCR1, PML, PMP22, PNKD, PNPLA1, PNPT1, PNRC1, POGLUT1, POPDC3, POU2F2, PPA1, PPIF, PPM1K, PPP2R5B, PRDM1, PRKCE, PRMT1, PROCR, PRPH2, PRRG4,
PSMA3, PSMA6, PSMB9, PSME1, PSTPIP2, PTGER2, PTGER4, PTGES, PTGIR, PTGS2, PTPN1, PTPRJ, RAB12, RAB13, RAB24, RAB33A, RAB34, RAB6D, RALA, RAP1B, RASSF4, RBM7, RCN1, RELB, RFTN1,
RIC1, RIGI, RIN1, RIPK2, RIPOR2, RIPOR3, RNASEH2A, RND3, RNF138, RNF144B, RNF19A, RNF19B, RNF213, RNF31, RNF5, RRAS2, RSAD2, RSPO3, RTN4RL2, RTP4, RUNX3, RXFP1, S100A12, S100A8, SAMD9,
SAMD9L, SAV1, SAXO6, SBNO2, SCARF1, SCG3, SCN1B, SCO2, SEC14L2, SEC14L3, SEC61G, SEMA3C, SEMA4A, SEMA4B, SEMA4D, SEPSECS, SERPINA1, SERPINA9, SERPINB1, SERPINB9, SGPP2, SH3PXD2B, SHFL, SIGLEC1, SIGLEC10,
SINHCAF, SIPA1L1, SKIL, SLAMF1, SLC11A1, SLC1A2, SLC22A23, SLC22A4, SLC25A19, SLC25A37, SLC26A9, SLC2A1, SLC2A6, SLC30A4, SLC30A7, SLC31A1, SLC31A2, SLC38A1, SLC39A8, SLC41A2, SLC43A2, SLC43A3, SLC5A4, SLC7A11, SLC8A2,
SLFN5, SMAD7, SMAP2, SMARCA1, SMARCA5, SMTNL1, SNAPC1, SOCS3, SOD2, SP100, SPACA6, SPAG4, SPATC1, SRC, SRGN, SRPX2, SSPN, SSTR2, STAT1, STAT2, STAT3, STAT4, STC2, STEAP3, STIMATE-MUSTN1,
STK26, STOM, STOX2, STX11, STX16, SULT1C4, SUSD6, TAGAP, TAPBP, TASL, TBC1D9, TCAF2, TCEA2, TCF7L2, TDRD7, TENT5A, TFEC, TFG, TGIF1, TGIF2, THAP2, THEMIS2, TIA1, TIFAB, TINAGL1,
TKTL2, TLE4, TLK2, TLNRD1, TLR2, TMEM132A, TMEM139, TMEM150B, TMEM150C, TMEM158, TMEM26, TMEM50A, TMEM51, TMX1, TNF, TNFAIP3, TNFAIP6, TNFRSF4, TNFRSF9, TNFSF10, TNFSF13B, TNIK, TNIP1, TNIP2, TNIP3,
TOR1B, TPPP2, TRAF1, TRAF3IP2, TRAF3IP3, TRAFD1, TRANK1, TREM1, TRIM22, TRIM25, TRIM38, TRIM5, TRIM56, TRIM6-TRIM34, TRIM69, TRIP10, TSKU, TSPAN3, TUBB4A, TUBE1, TVP23B, TWIST1, TXN2, UBALD2, UBC,
UBE2L6, UBE2Z, UNC5C, UNC93B1, USF1, USP11, USP18, USP42, UXS1, VEGFA, VMA22, VMO1, VMP1, VSIG10L, VSIG4, WHRN, WNT5A, WTAP, XAF1, XIAP, XRN1, YEATS2, ZBTB17, ZC3H12A, ZC3HAV1,
ZCCHC7, ZDHHC9, ZMYND15, ZNF22, ZNF292, ZNF462, ZNG1E, ZSWIM4, ZXDA

Down-regulated or lower (617):
ABAT ABCB9 ABCC5 ABCG2 ABHD12 ABR ACAA2 ACAD9 ACOT4 ACOX2 ACP6 ACSS2 ACTA2 ACTN1 ADAMTS6 ADHFE1 ADORA3 ADRA2B AFAP1L1 AGPAT2 AK1 AKAP6 ALDH1A1 ALDH3B1 ALDH5A1
AMDHD2 ANAPC7 ANGPT4 ANKH ANKS6 ANO10 ANXA11 AP2A2 APBA1 APOC1 APOD APPL2 AQP8 ARHGAP10 ARHGAP42 ARHGEF17 ARHGEF28 ASAH1 ASB2 ASRGL1 ASTE1 ASTL ATG4B ATG7 ATP6V0D1
ATP9A AXIN1 B4GALT2 BAIAP2 BCAR3 BIK BIN1 BLMH BLVRB BPHL BRD1 BUB1B-PAK6 C11orf21 C16orf54 C19orf38 C1orf115 C22orf31 C2CD2 CALHM1 CALHM2 CAMK2B CAMK2D CAMKK1 CAPN11 CARD14
CARS2 CAVIN2 CBFA2T3 CC2D2A CCDC9B CCR9 CD163L1 CD22 CD52 CD6 CD9 CDC42EP3 CDH23 CEBPA CEP131 CEP152 CEP89 CFH CHAF1A CHAF1B CHD1L CHKA CHRD CHST10 CHST13
CIPC CIROZ CLIP2 CLIP3 CLIP4 CLN6 CLSTN1 CMBL COBLL1 COL4A1 COLEC12 COPRS CORO1A CORO2A CPT1A CRABP2 CRHR2 CRTAC1 CTR9 CTSV CXCR1 CXCR2 CYFIP1 CYFIP2 CYGB
CYP27A1 CYSLTR1 DAAM2 DARS2 DBI DCSTAMP DCXR DDAH2 DEF8 DEFB124 DENND2B DENND2C DENND2D DEXI DGKZ DHCR24 DHRS11 DHRS3 DHX57 DISP2 DNAAF4 DNAH7 DNAI3 DNAJC9 DNASE1L3
DNASE2 DNMT3A DOCK3 DOK2 DOK3 DOP1B DPEP2 DUOXA1 DUS2 DUSP13A DUSP7 DYNC1I1 DYNLT2B DZANK1 EEPD1 EGFL7 EHD2 ELMO1 ELOB EPAS1 EPHB6 EPHX1 EPN2 ERMP1 ERV3-1
ESYT1 EVPLL EXD2 F13A1 FABP4 FABP5 FAM131B FAM219B FAM81A FANCC FARP1 FBF1 FBLIM1 FBXO10 FCMR FDFT1 FES FFAR4 FGB FGFR1 FGFRL1 FHOD1 FITM2 FN3KRP FOLR2
FRMD3 FRRS1 FSCN1 FUCA1 FXYD1 GABBR2 GALM GALNT10 GALNT12 GAS7 GCHFR GDF15 GDPD5 GGTA1 GJA5 GLOD4 GLYAT GM2A GNG7 GNPDA1 GOLGA7B GPA33 GPD1 GPLD1 GPNMB
GPR143 GPR34 GREB1 GSG1 GUSB HABP4 HADH HADHA HAMP HAVCR2 HDGFL2 HES6 HEXA HEXB HPCAL1 HPGDS HS1BP3 HS3ST2 HS6ST1 HSD17B4 HSPA8 HVCN1 IL10 IL17D IL21R
IL24 IL33R IL36R IL9R INKA1 INKA2 IPCEF1 IPO13 IRAG2 ISM1 ISYNA1 ITGA3 ITGB4 ITPK1 ITPKB IVD KCNA10 KCNAB2 KCNC4 KCNJ1 KCNK13 KCNQ4 KCNQ5 KEL KIAA0930
KIAA1210 KLHL30 KREMEN2 KRT17 KRT78 KRT79 L3MBTL2 LAMTOR1 LAYN LDLRAP1 LETM1 LGALS3 LILRA2 LIMCH1 LIMD2 LINGO1 LIPG LMTK1 LPCAT1 LRATD2 LRFN4 LRGUK LRPAP1 LRRC14 LRRC75A
LSM11 LSP1 LY9 M1AP MAD1L1 MAP4K4 MARCHF2 MBOAT1 MCOLN1 MCOLN3 MEGF6 MEP1A MERTK METAP2 MGAT5 MKNK1 MLEC MMS19 MPG MPPE1 MRGPRF MSH2 MTARC1 MTARC2 MTFR2
MTURN MVK MXD4 MYH10 MYO1F MYO6 NACC2 NAP1L4 NBPF1 NBPF15 NCAPH NDUFAF6 NDUFB9 NFATC2 NICN1 NISCH NLRX1 NMRK2 NPAS1 NPC2 NRCAM NRGN NUCB2 NUMBL NXF3
OLFML2A OPRL1 OR9A2 OSBPL1A OTUB2 PACS2 PAFAH1B3 PAQR4 PARM1 PARP16 PARVG PCARE PCBP3 PCDHGA5 PDK2 PDK4 PDLIM2 PECR PEPD PER3 PGF PGP PHACTR1 PHKA1 PHOSPHO1
PI4KA PIEZO1 PIK3C2B PIK3IP1 PLA2G15 PLA2G7 PLCG1 PLCG2 PLCXD1 PLEKHA6 PLEKHG4 PLIN2 PLXNA2 PLXNC1 PLXND1 PMFBP1 PNPLA3 PNPLA7 PODXL POF1B POP5 POU3F1 PPARG PPIP5K1 PPL
PPP1R12B PPP1R13B PPP1R9B PPP2R1A PPP2R2C PRAM1 PRCD PRDX5 PRKAG3 PRR15 PRR5L PTP4A3 PTPRU PWWP2B PXMP2 PXMP4 PYHIN1 QPRT RAB3IL1 RAB40B RAB42 RABL6 RAPGEF3 RASL11A RASL11B
RBM38 RBP7 RCBTB2 RFC2 RGS12 RGS20 RHBDF1 RHOBTB2 RHPN1 RIMS3 RNASEL RNF125 RPN1 RPS6KA1 RPS6KA4 RTKN RTL10 RTN4R SAMD11 SAMM50 SCAMP2 SCAMP5 SCARB1 SCGB1D1 SCIN
SCRN1 SDC3 SEC14L2 SEC14L4 SELENOH SEMA4F SEPTIN8 SERINC2 SGSM2 SH2D3C SHANK3 SHB SHISA2 SHMT1 SIRT2 SLC15A1 SLC25A45 SLC26A11 SLC29A3 SLC2A4RG SLC2A9 SLC35D4 SLC35F3 SLC35F6 SLC37A2
SLC38A12 SLC38A3 SLC39A10 SLC40A1 SLC45A3 SLC47A1 SLC48A1 SLC4A8 SLC6A7 SLC9A2 SLCO4C1 SMAD9 SMIM29 SNAI3 SNAP29 SNED1 SNRNP25 SOAT2 SOFU1 SPACA9 SPAM1 SPATA12 SPATA18 SPNS2 SPOCD1
SPRY4 SPTBN2 SPTBN4 SRD5A3 SRGAP2 SRPK2 SSH3 ST14 ST6GALNAC6 STARD9 STIM1 STK39 STPG1 STX2 STYXL2 SUFU SYNE3 SYNGR1 SYTL1 SYTL2 TAB1 TAFA3 TAOK2 TAS2R39 TBC1D10C
TBC1D4 TBCD TEF TEX2 THADA THAP8 THEM4 THPO THRA TIMP2 TIPE1 TJP3 TLE2 TLR5 TM4SF19 TM7SF3 TMC6 TMC8 TMEM117 TMEM120B TMEM121B TMEM127 TMEM144 TMEM151A TMEM154
TMEM53 TMEM91 TMIGD3 TMPRSS5 TNFRSF11A TNNI2 TOB1 TOGARAM2 TONSL TP53I11 TP53INP1 TPCN1 TPD52L1 TRAF4 TRAPPC2L TREM2 TRIM32 TRIM47 TRIM65 TRIP6 TRMT2A TRPV5 TRPV6 TSC1 TSPAN17
TSPAN32 TTC12 TTLL11 TTLL4 TUBB2A TXNRD3 UBTD1 UCP2 UCP3 UGT3A1 ULK3 USP2 USP44 USP51 VAT1 VEGFB VIPR1 VSTM2L VWA5A VXN WDR62 WDR91 WFIKKN2 WIPF3 WNT5B
YPEL4 ZBTB46 ZC3H12B ZDHHC14 ZDHHC8 ZEB1 ZFTRAF1 ZFYVE21 ZG16 ZMYM3 ZNF366 ZNF443 ZNF589 ZNF704 ZNF711 ZNF836 ZNF846
